# Parecoxib

Organism: Homo sapiens
Source: Enrichr library Proteomics Drug Atlas 2023
Set type: proteins whose abundance changes after treatment with a compound
Resource: https://www.nature.com/articles/s41587-022-01539-0

Up-regulated or higher (141):
NCOA7 FAT2 MYT1 RBMXL2 FGFR1 E2F2 TTN HMGB3 CEP57 FCHO1 S100A2 SP4 ZNF268 SPATA20 POLR2K SYTL4 NTHL1 TYRO3 ALCAM TUBD1 LMF1 PPP2R3C RASSF7 UPRT ZRSR2
PCSK9 SH3PXD2A TMEM64 NET1 H1-5 TMEM39B EXT1 TRAF3IP2 DALRD3 SBNO2 BAHCC1 RINT1 RUNX3 H1-3 HPSE ZNF827 IFT172 WDR54 FAM110C TMEM160 NOLC1 PSRC1 PLPP3 HES1 MCTP2
NEK4 ZUP1 CLK2 CDC6 ZNF552 ZSCAN21 GIGYF1 PCGF5 RPL4 ASAP2 ZC3HAV1 CFAP410 KMT5A LRRC45 RIOK3 PPIL2 EFNB2 MNX1 KLF4 SPTBN5 TYSND1 SON RHOBTB3 GRID1 SLC25A21
TOPORS TTC31 ITGAM NOP16 SUSD2 RPL14 COQ6 DISP2 CCNYL1 TAF15 ADPRH NDFIP2 PIP ZNF165 SGPP1 CRAMP1 USH2A IAH1 TIMP2 HDAC7 CPA4 CHD9 CHST7 WDFY3 TP53
POF1B DCAF10 TICRR SUPT3H PLOD2 DNAH12 VAMP8 ASH1L F2RL1 ATG4A TMCO4 VMA22 UNC13D DUSP6 PRKD3 CDC37 ZMYM6 SIK2 SESN2 SNRNP48 RELCH RAD51 DNPEP KLHL42 DCAF15
KLHDC3 MPP2 PTTG1IP PXDN F8 DNMT3A TCF7 PLSCR1 DPY19L2 ING4 LIN37 MCL1 LYSMD1 CDX2 MAGEA6 R3HDM4

Down-regulated or lower (146):
- ABCA7 (ATP binding cassette subfamily A member 7)
- ACTN3 (actinin alpha 3)
- ACTN4 (actinin alpha 4)
- ADIRF (adipogenesis regulatory factor)
- AGPAT4 (1-acylglycerol-3-phosphate O-acyltransferase 4)
- ATF3 (activating transcription factor 3)
- ATG13 (autophagy related 13)
- ATP2A1 (ATPase sarcoplasmic/endoplasmic reticulum Ca2+ transporting 1)
- BANF1 (barrier to autointegration nuclear assembly factor 1)
- BCAS2 (BCAS2 pre-mRNA processing factor)
- BCL2L12 (BCL2 like 12)
- BEND7 (BEN domain containing 7)
- BID (BH3 interacting domain death agonist)
- BORCS7 (BLOC-1 related complex subunit 7)
- BRCA2 (BRCA2 DNA repair associated)
- BRK1 (BRICK1 subunit of SCAR/WAVE actin nucleating complex)
- CARD8 (caspase recruitment domain family member 8)
- CCNF (cyclin F)
- CD320 (CD320 molecule)
- CELSR3 (cadherin EGF LAG seven-pass G-type receptor 3)
- CEP290 (centrosomal protein 290)
- CHCHD4 (coiled-coil-helix-coiled-coil-helix domain containing 4)
- CHKB (choline kinase beta)
- COPE (coat protein complex I subunit epsilon)
- COPS4 (COP9 signalosome subunit 4)
- COX11 (cytochrome c oxidase copper chaperone COX11)
- CSTF2 (cleavage stimulation factor subunit 2)
- CTTNBP2 (cortactin binding protein 2)
- DBI (diazepam binding inhibitor, acyl-CoA binding protein)
- DCTN2 (dynactin subunit 2)
- DDAH2 (DDAH family member 2, ADMA-independent)
- DGKE (diacylglycerol kinase epsilon)
- DNPH1 (2'-deoxynucleoside 5'-phosphate N-hydrolase 1)
- DOHH (deoxyhypusine hydroxylase)
- DXO (decapping exoribonuclease)
- EEF1A1 (eukaryotic translation elongation factor 1 alpha 1)
- ELAC1 (elaC ribonuclease Z 1)
- ENDOV (endonuclease V)
- ERH (ERH mRNA splicing and mitosis factor)
- ERICH5 (glutamate rich 5)
- ERVK3-1 (endogenous retrovirus group K3 member 1)
- FAM177A1 (family with sequence similarity 177 member A1)
- FBXL4 (F-box and leucine rich repeat protein 4)
- FBXO17 (F-box protein 17)
- FBXO33 (F-box protein 33)
- FBXO42 (F-box protein 42)
- FCHO2 (FCH and mu domain containing endocytic adaptor 2)
- FN1 (fibronectin 1)
- FUNDC1 (FUN14 domain containing 1)
- GID8 (GID complex subunit 8 homolog)
- GRK5 (G protein-coupled receptor kinase 5)
- GSE1 (Gse1 coiled-coil protein)
- GTSF1 (gametocyte specific factor 1)
- HAS3 (hyaluronan synthase 3)
- HEBP2 (heme binding protein 2)
- HLA-F (major histocompatibility complex, class I, F)
- HOXA9 (homeobox A9)
- HYPK (huntingtin interacting protein K)
- ICOSLG (inducible T cell costimulator ligand)
- IKBKG (inhibitor of nuclear factor kappa B kinase regulatory subunit gamma)
- JMJD4 (jumonji domain containing 4)
- KIF27 (kinesin family member 27)
- LEPROTL1 (leptin receptor overlapping transcript like 1)
- LGALS1 (galectin 1)
- LRP5 (LDL receptor related protein 5)
- LYPLA2 (lysophospholipase 2)
- MCFD2 (multiple coagulation factor deficiency 2, ER cargo receptor complex subunit)
- MIF (macrophage migration inhibitory factor)
- MYCBP (MYC binding protein)
- MYL6 (myosin light chain 6)
- NAXE (NAD(P)HX epimerase)
- NDUFAB1 (NADH:ubiquinone oxidoreductase subunit AB1)
- NENF (neudesin neurotrophic factor)
- NFU1 (NFU1 iron-sulfur cluster scaffold)
- NUCB1 (nucleobindin 1)
- NUTF2 (nuclear transport factor 2)
- PCGF6 (polycomb group ring finger 6)
- PDE8A (phosphodiesterase 8A)
- PEA15 (proliferation and apoptosis adaptor protein 15)
- PEF1 (penta-EF-hand domain containing 1)
- PEX5 (peroxisomal biogenesis factor 5)
- PFDN4 (prefoldin subunit 4)
- PFDN5 (prefoldin subunit 5)
- PGPEP1 (pyroglutamyl-peptidase I)
- PHF1 (PHD finger protein 1)
- PIP5K1C (phosphatidylinositol-4-phosphate 5-kinase type 1 gamma)
- PLEC (plectin)
- PLEKHG6 (pleckstrin homology and RhoGEF domain containing G6)
- PLEKHM1 (pleckstrin homology and RUN domain containing M1)
- PLEKHN1 (pleckstrin homology domain containing N1)
- POMP (proteasome maturation protein)
- PPP3R1 (protein phosphatase 3 regulatory subunit B, alpha)
- PROS1 (protein S)
- PRX (periaxin)
- RAB29 (RAB29, member RAS oncogene family)
- RABGAP1L (RAB GTPase activating protein 1 like)
- RAD54L (RAD54 like)
- RBM23 (RNA binding motif protein 23)
- RBSN (rabenosyn, RAB effector)
- RHOB (ras homolog family member B)
- RNF220 (ring finger protein 220)
- RPLP1 (ribosomal protein lateral stalk subunit P1)
- RTRAF (RNA transcription, translation and transport factor)
- RUFY2 (RUN and FYVE domain containing 2)
- S100A6 (S100 calcium binding protein A6)
- SARDH (sarcosine dehydrogenase)
- SEPTIN5 (septin 5)
- SERPINE1 (serpin family E member 1)
- SETD5 (SET domain containing 5)
- SETD6 (SET domain containing 6, protein lysine methyltransferase)
- SPEG (striated muscle enriched protein kinase)
- SRD5A3 (steroid 5 alpha-reductase 3)
- SRI (sorcin)
- STARD7 (StAR related lipid transfer domain containing 7)
- SUMF1 (sulfatase modifying factor 1)
- TAF1B (TATA-box binding protein associated factor, RNA polymerase I subunit B)
- TBC1D12 (TBC1 domain family member 12)
- TCAIM (T cell activation inhibitor, mitochondrial)
- TCTN3 (tectonic family member 3)
- THSD4 (thrombospondin type 1 domain containing 4)
- TIMCC (TIM double twin CX3C motif chaperone)
- TIMM8A (translocase of inner mitochondrial membrane 8A)
- TK2 (thymidine kinase 2)
- TM7SF2 (transmembrane 7 superfamily member 2)
- TMEM263 (transmembrane protein 263)
- TMTC2 (transmembrane O-mannosyltransferase targeting cadherins 2)
- TNNC2 (troponin C2, fast skeletal type)
- TOMM5 (translocase of outer mitochondrial membrane 5)
- TPM1 (tropomyosin 1)
- TRIM44 (TRIM family member 44)
- TRMT2B (tRNA methyltransferase 2B)
- TSTD2 (thiosulfate sulfurtransferase like domain containing 2)
- TTC3 (tetratricopeptide repeat domain 3)
- UBQLN1 (ubiquilin 1)
- UBQLN4 (ubiquilin 4)
- UBTD2 (ubiquitin domain containing 2)
- VPS26C (VPS26 endosomal protein sorting factor C)
- VPS28 (VPS28 subunit of ESCRT-I)
- WASHC3 (WASH complex subunit 3)
- YAP1 (Yes1 associated transcriptional regulator)
- ZFP62 (ZFP62 zinc finger protein)
- ZNF354A (zinc finger protein 354A)
- ZNF410 (zinc finger protein 410)
- ZNF654 (zinc finger protein 654)
- ZNF808 (zinc finger protein 808)
- ZNRD2 (zinc ribbon domain containing 2)
